Set: BRD-K90382497_GW-843682X_LNCAP_24_h_10_um
Species: Homo sapiens
Database: Harmonizome dataset LINCS L1000 CMAP Signatures of Differentially Expressed Genes for Small Molecules
Set type: small molecule perturbation
Association: gene-small molecule associations by differential expression of gene following small molecule perturbation
Measurement: gene expression by L1000 assay

Increased expression (48):
KRT19, LMO4, BANK1, CCK, PDLIM5, SLC7A5, TRIB3, CXCL5, TSPAN13, KCNK3, SERPINI1, DNAJC6, S100P, RHOF, CADM1, OSBPL10, PRKCB, 1060P11.3, SLC17A7, IFI27, AIM2, ARHGEF2, PCSK1, PDLIM4, H1-0,
ICAM1, TUBA4A, TLE1, IGFBP4, GRIA2, SH3BGRL, CLDN10, DUSP22, LEPROT, SNAP25, NPTX1, SERPINB1, TESC, RNASE1, ID2, SELENOP, COL4A2, HSPB8, MCOLN1, CYP1B1, MCAM, ITPR1, CAPN6

Decreased expression (39):
ADH1B, BPHL, CCL20, CLCA2, CRABP1, CRYBG1, CX3CR1, DCN, DDC, DKK3, DPYSL3, FBN2, FHL1, GCH1, GRK5, IKZF1, LUM, NR3C1, NREP, RIN2, S100A8, SCD, SCML1, SDC1, SORL1,
SOX4, SPARC, SULF1, SYNE3, SYNM, THBS2, TLR4, TMEM158, TMEM255A, VCAN, VDR, VIM, VLDLR, VNN1
